Organism: Homo sapiens
Source: Enrichr library LINCS L1000 Chem Pert
Set type: genes differentially expressed after treatment with a drug or compound
Resource: https://clue.io/

Up-regulated or higher (82):
- ADCYAP1 (adenylate cyclase activating polypeptide 1)
- ADH5 (alcohol dehydrogenase 5 (class III), chi polypeptide)
- ADRA1A (adrenoceptor alpha 1A)
- AKAP8L (A-kinase anchoring protein 8 like)
- APOE (apolipoprotein E)
- APOOL (apolipoprotein O like)
- ARHGAP12 (Rho GTPase activating protein 12)
- ATP2A3 (ATPase sarcoplasmic/endoplasmic reticulum Ca2+ transporting 3)
- ATP8B2 (ATPase phospholipid transporting 8B2)
- AURKA (aurora kinase A)
- BCLAF1 (BCL2 associated transcription factor 1)
- BTNL2 (butyrophilin like 2)
- C11orf71 (chromosome 11 open reading frame 71)
- C2CD5 (C2 calcium dependent domain containing 5)
- C5 (complement C5)
- C6orf62 (chromosome 6 open reading frame 62)
- CASKIN2 (CASK interacting protein 2)
- CAT (catalase)
- CBLL1 (Cbl proto-oncogene like 1)
- CCDC30 (coiled-coil domain containing 30)
- CCHCR1 (coiled-coil alpha-helical rod protein 1)
- CCL25 (C-C motif chemokine ligand 25)
- CCND1 (cyclin D1)
- CFH (complement factor H)
- CNOT8 (CCR4-NOT transcription complex subunit 8)
- COIL (coilin)
- CXCR6 (C-X-C motif chemokine receptor 6)
- CYP2W1 (cytochrome P450 family 2 subfamily W member 1)
- CYP51A1 (cytochrome P450 family 51 subfamily A member 1)
- DEXI (Dexi homolog)
- DICER1 (dicer 1, ribonuclease III)
- DIPK2B (divergent protein kinase domain 2B)
- DMWD (DM1 locus, WD repeat containing)
- DNASE1L2 (deoxyribonuclease 1 like 2)
- DTL (denticleless E3 ubiquitin protein ligase adapter)
- EMILIN1 (elastin microfibril interfacer 1)
- EPOR (erythropoietin receptor)
- EPS15 (epidermal growth factor receptor pathway substrate 15)
- FERRY3 (FERRY endosomal RAB5 effector complex subunit 3)
- FN1 (fibronectin 1)
- FTSJ1 (FtsJ RNA 2'-O-methyltransferase 1)
- GALK1 (galactokinase 1)
- HLTF (helicase like transcription factor)
- HSD17B11 (hydroxysteroid 17-beta dehydrogenase 11)
- HSP90B1 (heat shock protein 90 beta family member 1)
- HSPH1 (heat shock protein family H (Hsp110) member 1)
- IDUA (alpha-L-iduronidase)
- IFI44L (interferon induced protein 44 like)
- IGHM (immunoglobulin heavy constant mu)
- IL16 (interleukin 16)
- ITGB3 (integrin subunit beta 3)
- ITGB5 (integrin subunit beta 5)
- KCND3 (potassium voltage-gated channel subfamily D member 3)
- KIF18B (kinesin family member 18B)
- KLF3-AS1 (KLF3 antisense RNA 1)
- KRT4 (keratin 4)
- LST1 (leukocyte specific transcript 1)
- MAST2 (microtubule associated serine/threonine kinase 2)
- MATCAP2 (microtubule associated tyrosine carboxypeptidase 2)
- MELK (maternal embryonic leucine zipper kinase)
- MNAT1 (MNAT1 component of CDK activating kinase)
- MOCS2 (molybdenum cofactor synthesis 2)
- NFIB (nuclear factor I B)
- OLFML2B (olfactomedin like 2B)
- PAX8 (paired box 8)
- PHGDH (phosphoglycerate dehydrogenase)
- PKP3 (plakophilin 3)
- PPCDC (phosphopantothenoylcysteine decarboxylase)
- PTK2B (protein tyrosine kinase 2 beta)
- RASGRP2 (RAS guanyl releasing protein 2)
- RHOV (ras homolog family member V)
- RITA1 (RBPJ interacting and tubulin associated 1)
- SLC14A2 (solute carrier family 14 member 2)
- SMC1A (structural maintenance of chromosomes 1A)
- STIMATE (STIM activating enhancer)
- SYNGR3 (synaptogyrin 3)
- SYTL2 (synaptotagmin like 2)
- TG (thyroglobulin)
- THAP11 (THAP domain containing 11)
- TJAP1 (tight junction associated protein 1)
- UBE2C (ubiquitin conjugating enzyme E2 C)
- ZNF586 (zinc finger protein 586)

Down-regulated or lower (45):
- LPGAT1 (lysophosphatidylglycerol acyltransferase 1)
- GRIN1 (glutamate ionotropic receptor NMDA type subunit 1)
- AKT1 (AKT serine/threonine kinase 1)
- CDK5RAP3 (CDK5 regulatory subunit associated protein 3)
- LINC01565 (long independently transcribed non-coding RNA 1565)
- DNAJC1 (DnaJ heat shock protein family (Hsp40) member C1)
- COPS7B (COP9 signalosome subunit 7B)
- DAXX (death domain associated protein)
- CHN2 (chimerin 2)
- PGRMC1 (progesterone receptor membrane component 1)
- CHKA (choline kinase alpha)
- CARMIL1 (capping protein regulator and myosin 1 linker 1)
- EDDM3B (epididymal protein 3B)
- EN1 (engrailed homeobox 1)
- NPRL2 (NPR2 like, GATOR1 complex subunit)
- FOXG1 (forkhead box G1)
- CADM4 (cell adhesion molecule 4)
- LDAH (lipid droplet associated hydrolase)
- EGFR (epidermal growth factor receptor)
- EBP (EBP cholestenol delta-isomerase)
- COBLL1 (cordon-bleu WH2 repeat protein like 1)
- POP4 (POP4 ribonuclease P/MRP subunit)
- CHL1 (cell adhesion molecule L1 like)
- BZW1 (basic leucine zipper and W2 domains 1)
- APPBP2 (amyloid beta precursor protein binding protein 2)
- LSR (lipolysis stimulated lipoprotein receptor)
- CREBL2 (cAMP responsive element binding protein like 2)
- STAT5B (signal transducer and activator of transcription 5B)
- PIN1 (peptidylprolyl cis/trans isomerase, NIMA-interacting 1)
- ATG3 (autophagy related 3)
- OXA1L (OXA1L mitochondrial inner membrane insertase)
- AMDHD2 (amidohydrolase domain containing 2)
- COPZ1 (coat protein complex I subunit zeta 1)
- AQP1 (aquaporin 1 (Colton blood group))
- SLC2A6 (solute carrier family 2 member 6)
- DKC1 (dyskerin pseudouridine synthase 1)
- CACNB1 (calcium voltage-gated channel auxiliary subunit beta 1)
- CALML4 (calmodulin like 4)
- CNIH1 (cornichon family member 1)
- HLA-DMA (major histocompatibility complex, class II, DM alpha)
- GP2 (glycoprotein 2)
- CHIC2 (cysteine rich hydrophobic domain 2)
- BAHCC1 (BAH domain and coiled-coil containing 1)
- LDLRAP1 (low density lipoprotein receptor adaptor protein 1)
- RAB3GAP2 (RAB3 GTPase activating non-catalytic protein subunit 2)

Gene list: CPC008 A375 6H-ncgc00242335-01-10.0
